Organism: Homo sapiens
Source: Harmonizome dataset Carcinogenome Chemical Perturbation Carcinogenicity Signatures
Set type: small molecule perturbation
Association: gene-small molecule perturbation associations by differential expression of gene following small molecule perturbation
Measurement: gene expression by L1000 assay

Increased expression (25):
SNAP25, MAP7, CCP110, AGR2, CXCL2, KLHL21, KCTD5, STAMBP, CADM1, PLS1, RNF103-CHMP3, CORO1A, KDM5D, GABRA1, SLC4A1AP, PSMD10, TRIP4, EIF1AY, CRYZL1, GPN1, CGRRF1, PI15, OXR1, PAIP2B, PRPSAP2

Decreased expression (35):
- MSMO1 (methylsterol monooxygenase 1)
- MT1X (metallothionein 1X)
- HEATR1 (HEAT repeat containing 1)
- TARBP1 (tRNA guanosine 2 -O-methyltransferase TARBP1)
- FPGS (folylpolyglutamate synthase)
- BAG3 (BAG cochaperone 3)
- HMGCS1 (3-hydroxy-3-methylglutaryl-CoA synthase 1)
- TM9SF3 (transmembrane 9 superfamily member 3)
- LRRC41 (leucine rich repeat containing 41)
- G3BP1 (G3BP stress granule assembly factor 1)
- DTX2 (deltex E3 ubiquitin ligase 2)
- ATOX1 (antioxidant 1 copper chaperone)
- ETFB (electron transfer flavoprotein subunit beta)
- MYBBP1A (MYB binding protein 1a)
- CD81 (CD81 molecule)
- UBA1 (ubiquitin like modifier activating enzyme 1)
- KRT14 (keratin 14)
- CABIN1 (calcineurin binding protein 1)
- ADGRE5 (adhesion G protein-coupled receptor E5)
- TUT1 (terminal uridylyl transferase 1, U6 snRNA-specific)
- COG4 (component of oligomeric golgi complex 4)
- TWF2 (twinfilin actin binding protein 2)
- MT2A (metallothionein 2A)
- DDIT4 (DNA damage inducible transcript 4)
- SMARCD2 (SWI/SNF related BAF chromatin remodeling complex subunit D2)
- PFN1 (profilin 1)
- DHRS7 (dehydrogenase/reductase 7)
- TIMP1 (TIMP metallopeptidase inhibitor 1)
- MVD (mevalonate diphosphate decarboxylase)
- TUBA4A (tubulin alpha 4a)
- GALT (galactose-1-phosphate uridylyltransferase)
- PLOD3 (procollagen-lysine,2-oxoglutarate 5-dioxygenase 3)
- POLD4 (DNA polymerase delta 4, accessory subunit)
- B4GALT2 (beta-1,4-galactosyltransferase 2)
- PLCB3 (phospholipase C beta 3)

Set: CRCGN016_MCF10A.TP53.M_24H:N18
vinylidene chloride 11.7 um perturbation at 24 h in MCF10A.TP53.M (Carcinogenome)
